# Sox3 KO mouse GSE53760 sample 1668

Organism: Mus musculus
Source: Enrichr library Gene Perturbations from GEO
Set type: genes differentially expressed after knockdown, knockout, mutation or overexpression of the named gene
Resource: http://www.ncbi.nlm.nih.gov/geo/

Up-regulated or higher (393):
Txlnb, Unc5c, Msrb3, Kdelr3, Rab3c, Kcnip1, Tgfb3, Fsd1l, Dab2, Ccdc40, Mylk, C1galt1, Dtx4, St8sia2, Dchs1, Dtna, Fkbp7, Ap3m2, Mir9-2, Ccdc81, Cdh6, Masp1, Anxa2, Shank1, Eya1,
Gm13375, Dll1, Folr1, Ebf3, Efnb3, Fam163a, Gm5592, Lipg, C130026L21Rik, Stox2, Flrt2, Cdc42ep1, Id3, Daam2, Pantr1, Ctdspl, Samd4, Irx1, Vit, Ckb, Zfp811, Itgb8, Pou3f2, Nr2f2, Bmi1,
Tnfaip6, Gpm6b, Tagln, Csf1, Pax3, Ap1g2, P3h2, Cxcr4, Cpa5, Calcrl, Cldn1, C030016D13Rik, Ptprz1, Cpe, Tril, Sh2d3c, Hs6st2, Pcdhb18, Cacna1g, Fzd10, Actc1, Kbtbd6, Mir219a-2, Trps1, Cdkn2c,
Snap25, Lce3a, H19, Hbegf, Sh3pxd2a, Pcolce, Pcdh8, Nr2f1, Rhobtb2, Bcap29, Glrb, Ptgr3, Pcdhb3, Nudt10, Atoh8, Uty, Pakap, Galnt13, Rbm48, Naaa, Igdcc3, Lxn, Sfrp5, Vtn, Prrx1,
Asap1, Sema3b, Phtf1os, Tmem132c, Garem2, Pcdhb16, Or2l13, Smim48, Clvs1, Acta2, Myo16, Txnrd3, Snai2, Celf3, En2, Arpin, Nell2, Pcdhb17, Zscan4b, Mir100hg, Mef2c, Cd82, Hspa4l, Tfpi, Six1,
Sorbs2, Cadps, Eif1ad7, Hoxb8, Slit1, Fam72a, Clmp, Stox1, Raver2, Adgra2, Pou3f3, Cd46, Tgfbi, Kif26b, Msx3, Cspg5, Csrnp3, Sertad4b, Ets1, Fkbp14, Man1c1, Zic1, Rufy3, Klhdc8a, Timp3,
Cp, Mir675, Grem2, Sh3bp1, Vdr, Tll1, Sdc2, Rbm24, Map2, Entrep1, Fzd9, Cdkn1c, Fzd3, Tex35, Tfap2b, Ablim2, Map6, Lrrtm3, Pard3b, Trim9, Ascl1, Tmem35a, Creg1, Pnoc, Eif2s3y,
Kitl, Mal2, Trim2, Sorcs3, Pax7, Olfm2, Mid2, Ccdc42, Col12a1, Map7d2, Tnc, Vav3, St6galnac5, Fat3, Neurod4, Nsg2, Tubb3, Ly96, Ptprd, Ptpn4, Foxc2, Nrarp, AA388235, Pald1, Mir181b-1,
Ppfia4, Gcnt4, Slit2, Klk1b22, Aard, Hoxb3, Habp4, Ctnna2, Gpx3, Npnt, Enpp6, Nsg1, Ptpro, Fthl17f, B130024G19Rik, Pde10a, Edn1, Rassf8, Srgap1, Anxa1, Fam181a, Twist1, Dzip1l, Cd1d1, Fgfr3,
Pwwp3b, Tns2, Gfra2, Anxa3, Gpsm2, Prex1, Tmem123, Limch1, Zfp442, Ppp4r4, Zfhx4, T, Lmo3, Rtn1, Hhat, Mael, Npr2, Mirlet7d, Irs1, Tagln3, Ly6h, Ankzf1, Nrbp2, Ncald, Pcp4l1,
Plxnc1, Pcdhb21, Rhoj, Smim3, Ccn2, Ddc, Hs3st3a1, Rhob, Atl1, Or5b119, Slc8a3, Cdc25b, Shisa9, Cfap144, Vegfc, Glra1, Zfp536, Hddc3, Rhpn1, Dcc, Smoc1, G730007D18Rik, Celsr2, Ormdl1, Adgrl3,
Pdzd2, Nudt11, Slc18a3, Cyp2a22, Zfp9, Atp9a, Bend6, Sst, Sertad4, Crhbp, Pcdhb19, Nes, Gal3st4, Hbb-bh1, Npl, Tcim, Shisa3, Cdk5r2, Tshz3, Zfp663, LOC102634490, Tead4, Cpm, Bmpr1b, Pdgfc,
Tgfb2, Rai2, Arl4a, Neto1, Tlcd4, Eeig2, Pla2g4a, Slco1a5, St8sia1, Sema5b, Apcdd1, Epo, Tecrl, LHFP, Thbs2, Sncaip, Tppp3, Serping1, Flt1, Nexn, Erbb4, Adcyap1r1, Sgo2b, Radx, Or1p1,
A930004D18Rik, Mir186, Ccdc60, Ddr2, S1pr3, Colec12, Cdk6, Scube1, Nhsl1, Heg1, Ppil6, Mir687, Mgat4a, Cx3cl1, Stk32c, Sema6d, Rin3, Sdc3, Adgrg1, Slc44a5, Timcc, Hcfc2, Tbx15, Sema3d, Itga3,
Ca5b, F3, Cyp2d11, Man1a, Phlda1, Rfx4, Camk2a, Sox9, Rassf4, 9930012K11Rik, Slc30a4, St8sia4, Gm266, Lonrf2, Xylt1, Stum, Pou3f4, Ccdc184, Cmpk2, Ghr, Clstn2, Ednrb, BC051142, Lifr, Ccdc3,
Rgs2, Pde8b, Pcdhb22, Ppp1r17, Nhlh1, Parp8, Tox3, Tspan18, Rps13, Sema3c, Gpm6a, Tmtc2, Sestd1, Galc, Sfrp2, Dach1, Jam2, Reep1

Down-regulated or lower (206):
1700003F12Rik, Acp3, Adam34l, AF357355, Ahr, Akap19, Aldoc, Alox12, Amigo3, Apoe, Ar, Arid3b, Atp1b2, Atp2a3, Bcl6b, Ca2, Casr, Ccn5, Cdh1, Chrdl1, Chrm4, Cldn6, Clvs2, Col1a2, Coro2a,
Cyp26a1, Cyp2b23, Cyp2c66, Dbx1, Dcxr, Ddit4, Def6, Dhrs3, Dnmt3b, Dok5, Ebf1, Echdc2, Egr1, Egr2, Elmo1, Enpp3, Eomes, Epcam, Epha1, Eps8, Ezr, Fabp3, Fah, Fezf1, Fezf2,
Fgf10, Fgf15, Fgf5, Fhdc1, Foxh1, Foxo3, Fst, Fv1, Gabra3, Gabra4, Gbx2, Glp1r, Gm11529, Grb7, Gria3, Gsap, Gsn, Gstk1, Gstm6, Gstt1, H2-Q6, Hand1, Hdac6, Hmgn5, Hmox1,
Hmx3, Igfbp2, Il17rd, Iqgap1, Itgb5, Jarid2, Kcng4, Kcnj3, Kctd12b, Kiss1, Krtap5-3, Lad1, Lama5, Ldb2, Lix1, Lrp11, Lsr, Magel2, Magi2, Mapk13, Meg3, Mgarp, Mid1ip1, Mir127, Mir134,
Mir154, Mir300, Mir302a, Mir302b, Mir302c, Mir302d, Mir329, Mir367, Mir377, Mir380, Mir382, Mir410, Mir433, Mir485, Mir487b, Mir539, Mir543, Mir665, Mir667, Mir668, Mir679, Mmp25, Mpzl2, Ms4a4d, Mup6,
Nanog, Ndrg2, Nkx1-2, Nptx1, Oas1a, Olfml2a, Olig3, Onecut3, Or6c8, Otud6a, Otx2, Pate11, Pax2, Pcdh1, Pcsk1n, Pcyt1b, Pdzd4, Penk, Perp, Pfkl, Phox2a, Pim2, Plcg2, Plcxd1, Pls3,
Pnpla3, Pou5f1, Ppp1r1b, Prss8, Rbpms2, Rhpn2, Rian, Rnase1, Rnf128, Ror1, Rtl8c, Rxrg, S100a1, Sall4, Sdsl, Sema3g, Sema4f, Sfn, Shisa6, Slc16a3, Slc27a2, Slc2a3, Slc35f2, Slc38a5, Slc39a8,
Slc6a1, Slc7a3, Slitrk3, Smtnl2, Snrpn, Snta1, Sox3, Spint1, Srgn, St14, Stx3, Svop, Taar3, Tcfl5, Terc, Tfcp2l1, Tfe3, Thy1, Tmem163, Tnfrsf19, Tnni2, Tpbpa, Trp73, Tubb4a, Ucp2,
Vgll3, Vrtn, Vstm2b, Wnt8a, Zmynd8, Zscan10

Study: GSE53760
